Organism: Mus musculus
Source: Enrichr library HDSigDB Mouse 2021
Set type: gene signatures collected for Huntington's disease research
Resource: https://www.hdinhd.org/

Genes (128):
- Ablim2 (actin-binding LIM protein 2)
- Acap2 (ArfGAP with coiled-coil, ankyrin repeat and PH domains 2)
- Acot11 (acyl-CoA thioesterase 11)
- Acsl6 (acyl-CoA synthetase long-chain family member 6)
- Actn1 (actinin, alpha 1)
- Aifm3 (apoptosis-inducing factor, mitochondrion-associated 3)
- Ak5 (adenylate kinase 5)
- Ankrd13d (ankyrin repeat domain 13 family, member D)
- Aprt (adenine phosphoribosyl transferase)
- Arhgef2 (Rho/Rac guanine nucleotide exchange factor 2)
- Arpp19 (cAMP-regulated phosphoprotein 19)
- Astn2 (astrotactin 2)
- Baiap2 (brain-specific angiogenesis inhibitor 1-associated protein 2)
- Brinp2 (bone morphogenic protein/retinoic acid inducible neural-specific 2)
- Cab39l (calcium binding protein 39-like)
- Cacna2d3 (calcium channel, voltage-dependent, alpha2/delta subunit 3)
- Cacng3 (calcium channel, voltage-dependent, gamma subunit 3)
- Camk2a (calcium/calmodulin-dependent protein kinase II alpha)
- Camkk1 (calcium/calmodulin-dependent protein kinase kinase 1, alpha)
- Camkk2 (calcium/calmodulin-dependent protein kinase kinase 2, beta)
- Cbln1 (cerebellin 1 precursor protein)
- Ccdc136 (coiled-coil domain containing 136)
- Cdk5r2 (cyclin dependent kinase 5, regulatory subunit 2)
- Clint1 (clathrin interactor 1)
- Clu (clusterin)
- Cnksr2 (connector enhancer of kinase suppressor of Ras 2)
- Cplx2 (complexin 2)
- Cplx3 (complexin 3)
- Crip2 (cysteine rich protein 2)
- Ddc (dopa decarboxylase)
- Dgkz (diacylglycerol kinase zeta)
- Dlgap1 (DLG associated protein 1)
- Dlgap2 (DLG associated protein 2)
- Dlgap3 (DLG associated protein 3)
- Dnajb1 (DnaJ heat shock protein family (Hsp40) member B1)
- Efhd2 (EF hand domain containing 2)
- Fbxl16 (F-box and leucine-rich repeat protein 16)
- Fdps (farnesyl diphosphate synthetase)
- Gpd1 (glycerol-3-phosphate dehydrogenase 1 (soluble))
- Gpr37l1 (G protein-coupled receptor 37-like 1)
- Gpt (glutamic pyruvic transaminase, soluble)
- Gria3 (glutamate receptor, ionotropic, AMPA3 (alpha 3))
- Grin2a (glutamate receptor, ionotropic, NMDA2A (epsilon 1))
- Grm2 (glutamate receptor, metabotropic 2)
- Grm4 (glutamate receptor, metabotropic 4)
- Gsg1l (GSG1-like)
- Hapln4 (hyaluronan and proteoglycan link protein 4)
- Hmgcs1 (3-hydroxy-3-methylglutaryl-Coenzyme A synthase 1)
- Hpcal4 (hippocalcin-like 4)
- Hspa1a (heat shock protein family A (Hsp70) member 1A)
- Idi1-ps1 (isopentenyl-diphosphate delta isomerase, pseudogene 1)
- Inf2 (inverted formin, FH2 and WH2 domain containing)
- Itpka (inositol 1,4,5-trisphosphate 3-kinase A)
- Itpr1 (inositol 1,4,5-trisphosphate receptor 1)
- Kalrn (kalirin, RhoGEF kinase)
- Kcna1 (potassium voltage-gated channel, shaker-related subfamily, member 1)
- Kcnc3 (potassium voltage gated channel, Shaw-related subfamily, member 3)
- Kcnj10 (potassium inwardly-rectifying channel, subfamily J, member 10)
- Lamp5 (lysosomal-associated membrane protein family, member 5)
- Ldhd (lactate dehydrogenase D)
- Lgi2 (leucine-rich repeat LGI family, member 2)
- Lingo1 (leucine rich repeat and Ig domain containing 1)
- Lmo7 (LIM domain only 7)
- Lpcat4 (lysophosphatidylcholine acyltransferase 4)
- Lzts3 (leucine zipper, putative tumor suppressor family member 3)
- Map6d1 (MAP6 domain containing 1)
- Mast3 (microtubule associated serine/threonine kinase 3)
- Mfge8 (milk fat globule EGF and factor V/VIII domain containing)
- Mlf2 (myeloid leukemia factor 2)
- Mtpn (myotrophin)
- Necab2 (N-terminal EF-hand calcium binding protein 2)
- Ngef (neuronal guanine nucleotide exchange factor)
- Nptxr (neuronal pentraxin receptor)
- Npy (neuropeptide Y)
- Nrn1 (neuritin 1)
- Nt5dc3 (5'-nucleotidase domain containing 3)
- Nwd2 (NACHT and WD repeat domain containing 2)
- Oga (O-GlcNAcase)
- Olfm1 (olfactomedin 1)
- Pde10a (phosphodiesterase 10A)
- Pde1a (phosphodiesterase 1A, calmodulin-dependent)
- Pde1b (phosphodiesterase 1B, Ca2+-calmodulin dependent)
- Pde2a (phosphodiesterase 2A, cGMP-stimulated)
- Pitpnm2 (phosphatidylinositol transfer protein, membrane-associated 2)
- Plpp3 (phospholipid phosphatase 3)
- Ppp1r1a (protein phosphatase 1, regulatory inhibitor subunit 1A)
- Ppp1r1b (protein phosphatase 1, regulatory inhibitor subunit 1B)
- Ppp1r3g (protein phosphatase 1, regulatory subunit 3G)
- Ppp3ca (protein phosphatase 3, catalytic subunit, alpha isoform)
- Ppp3r1 (protein phosphatase 3, regulatory subunit B, alpha isoform (calcineurin B, type I))
- Prex1 (phosphatidylinositol-3,4,5-trisphosphate-dependent Rac exchange factor 1)
- Prkcb (protein kinase C, beta)
- Prkcd (protein kinase C, delta)
- Prodh (proline dehydrogenase)
- Prrt3 (proline-rich transmembrane protein 3)
- Ptpn5 (protein tyrosine phosphatase, non-receptor type 5)
- Pvalb (parvalbumin)
- Rasgrf2 (RAS protein-specific guanine nucleotide-releasing factor 2)
- Rasgrp2 (RAS, guanyl releasing protein 2)
- Rgs14 (regulator of G-protein signaling 14)
- Rgs20 (regulator of G-protein signaling 20)
- Rilpl1 (Rab interacting lysosomal protein-like 1)
- Rin1 (Ras and Rab interactor 1)
- Rph3a (rabphilin 3A)
- Rras (RAS oncogene related)
- Rtn4rl2 (reticulon 4 receptor-like 2)
- Scn4b (sodium channel, type IV, beta)
- Sema4a (sema domain, immunoglobulin domain (Ig), transmembrane domain (TM) and short cytoplasmic domain, (semaphorin) 4A)
- Serpini1 (serine (or cysteine) peptidase inhibitor, clade I, member 1)
- Sgtb (small glutamine-rich tetratricopeptide repeat (TPR)-containing, beta)
- Slc4a10 (solute carrier family 4, sodium bicarbonate cotransporter-like, member 10)
- Sorbs2 (sorbin and SH3 domain containing 2)
- Spata2l (spermatogenesis associated 2-like)
- Stoml2 (stomatin (Epb7.2)-like 2)
- Sv2c (synaptic vesicle glycoprotein 2c)
- Synpo (synaptopodin)
- Syt12 (synaptotagmin XII)
- Syt2 (synaptotagmin II)
- Tfrc (transferrin receptor)
- Them6 (thioesterase superfamily member 6)
- Tmem132b (transmembrane protein 132B)
- Tmem38a (transmembrane protein 38A)
- Tmod1 (tropomodulin 1)
- Ttl (tubulin tyrosine ligase)
- Ttpal (tocopherol (alpha) transfer protein-like)
- Ttyh3 (tweety family member 3)
- Vsnl1 (visinin-like 1)
- Wfs1 (wolframin ER transmembrane glycoprotein)

Gene set: Down-regulated Proteins In The Cortex Of R6/2 Vs WT PXD008099
